# amphetamine rattus norvegicus gpl6101 gse31081 chdir

Organism: Rattus norvegicus
Source: Enrichr library Drug Perturbations from GEO 2014
Set type: genes differentially expressed after treatment with a drug or compound
Resource: http://www.ncbi.nlm.nih.gov/geo/

Up-regulated or higher (570):
Rcn1 Psenen Cactin Rpn1 Sez6 Nap1l4 Sc5d Rps25 Hap1 Rtn1 Pcdh20 Hmox2 Fam98b Tars1 Antkmt Tcaf1 Dele1 Sdhd Lmbrd1 Rn18s Abhd4 Aox1 Cox7b Gpalpp1 Rhog
Aldoc Pcp4 Park7 Pygm Bex3 Tm2d3 Gdi1 Snx4 Crmp1 Zmynd10 Khdrbs1 Btbd10 Inpp5b Rcn2 Akr1b1 Mt1a Atp6ap1 Emc7 Syp Ndrg2 Slc20a2 Rabep1 Slc22a17 Atp6v0a1 Adgrl2
Uimc1 Csrp2 Naca Gja1 Ssbp2 Itfg1 Atp5f1b Rps23 Sdhc Atp1b1 Fubp1 Nup85 Prnp Ptpro Atp6v1d Retsat Lage3 Luc7l3 Sumo3 Tmed2 Mrpl4 Kcnd2 Vps35l Pop7 Itm2c
Rpl41 B2m Sumo1 Sephs2 Psma5 Lamp2 Eif3c Rps11 Rad52 Wsb1 Eif3a Rpl23a Mal Fchsd2 Klhl8 Lrrc23 Sdc2 Epb41 Hs2st1 Mpv17l2 Txn1 Cracdl Slc12a5 C1r Nsf
Gprasp1 Zfp637 Ahi1 Hsbp1 Vdac1 Ak5 Galnt16 Dusp3 Rpl26 Vma12 Golga7 Phb2 Fto Smpd1 Dbi Dtd1 Lactb Nsg1 Cdc42 Ndufa10l1 Mrpl18 Mlst8 Dpagt1 Rab14 Gad2
Rab3d Lrrn3 Tmem50a Hnrnpdl Aph1b Scn4b Ap1m1 Rps19l1 Ssr2 Coq9 Lancl1 Psme1 Ndufa13 Rpl22 Snrnp35 Aurkc Prcc Reep5 Slc2a5 Syn2 Gda Ap1s2 Slc25a5 Cops8 Map2k2
Bex2 Hpca Slc17a6 Clu Ankrd46 Psmd6 Cirbp Ncln Fibp Atad3a Rpl37al2 Enkd1 Uchl1 Clns1a Gsn Magee1 Trappc4 Rnasek Ppp1r1b Pals2 Ppm1a Skp1 Asrgl1 Rbl2 Dctn2
Bclaf1 Trappc8 Wfs1 Mmaa Aftph Fkbp15 Nkx6-2 Syvn1 Gstm7 Hba-a3 Hif1a Dcps Fbxl5 Nedd8 Pnck Actl6b Gstp1 Vim Astn1 Gtf2h5 Ifi27 Nit1 Cnp Lbhd2 Pttg1ip
Ssu72 Nnat Mrpl43 Zic2 Psmb1 Elp2 Smc3 Atl1 Oaz1 Commd5 Itih3 Ldha Ppp2r2a Pgrmc1 Psmc1 Lrp12 Hsd3b7 Abat Lamtor2 Ppcs Uqcrb Stim1 Cul2 Eef1a1 Sltm
Alcam Grsf1 Exosc7 Gphn Tecrl2 Pfkm Kidins220 Thyn1 Rarres2 Zhx1 Pcdh19 Pip4p1 Gtf2i Adgrl1 Spint2 Fbll1 Ypel5 Rasip1 Gng7 Cntn1 Smoc2 Bcl11b S100a16 Abcd3 Stmn2
Pja2 Slitrk5 Rnf34 Snrpn Slc37a4 Pomgnt1 Jak1 Abcg1 Plcg1 CHP Ptgds Gabarap Lzts1 Tmem158 Fkbp3 Ssr3 Sh3bgrl3 Tsnax Meg3 Ezh1 Plppr3 Abhd3 Itgb1bp1 Gpm6a Smarcal1
Arpc5 Adora2a Eif2b2 Phax Gtf2ird1 Sfr1 Tmed4 Ruvbl1 Psmb5 Dad1 Cbr1 Pds5b Glrx3 Vsnl1 Adgrb3 Adk Rpl30 Wdr83os Pcgf1 Armh4 Slc4a1ap Galt Col1a2 Myh7 Paox
Tspan33 Atp6v0e2 Saraf Igf2 Penk Atxn10 Rfc4 Ncald Zmynd11 Ppp3cb Rap1gap Tab2 Slc16a1 Apoe Pcm1 Ccr5 Med25 Jup Rpl27 Trim28 Prkcg Mgst1 Sybu Hnrnpa3 Calm2
Necab2 Apbb3 Rgs9 Ubr7 Xpnpep1 Psma2 Rpl4 Dner Vps35 Nucleolin Chp1l1 Ipo13 Ctc1 Kcnk2 Gls Spns1 Rpusd1 Ubr2 Esd Mrpl36 Acly H3f3b Tjp1 Gmpr Sod1
Dync1i2 Gstm1 Gad1 Fam216a Pan3 Prkar2b Usp5 Psma6 Rps26l1 Gapdh-ps118 H2AFX Cfap43 Hmgn2 Zfp385b Hsp90b1 Txnip Dhdds Sil1 Ankrd13d C1h11orf58 Reck Rbm10 Sparc Mrps23 Dmac2
Filip1 Tspyl5 Cops5 Tpbg Fam234a Fth1 Podxl Amacr Gatad1 Rfk Calb1 Fstl1 Pi16 Brinp1 Bcap31 Bag5 Gnal Rpl10al1 Snca Rbbp6 Pcdh17 Prr3 Ywhae Hpcal4 Hnrnpu
Pde9a Arl6ip5 Eif4h Ercc5 U2af1l4 Eno2 Golga2 Snap25 Ap3d1 C7h19orf25 Scg5 Prpf4 Amigo2 Gtf2b Gfap Lpl Rdh14 Ndn Cabin1 Mgat4b Kifc3 Usp11 Ylpm1 Rit2 Mapk8ip2
Rab7a Itm2b Ppp3ca Exosc8 Hsf2 Fxyd6 Thumpd1 Commd9 Atp5me Snx10 Adcy5 Arpc1a Sqstm1 Polr2b Keap1 Rpn2 Fus Chlsn Mrps35 Prdx1 Slc13a3 Tuba1a Tspan2 Cfap144 Aplp1
Gprasp2 Nsfl1c Cstb Gucy1b1 RGD1564370 Cbx7 Ampd2 Ranbp1 Tmem147 Fusl1 Gprc5b Pde1b Pygb Apeh Sdha Caly Atp5mc2 Vps33b FAM213A Snx14 Cfap298 Dnpep Nmbr Cse1l Pgk1
Klhdc4 Vps28 Slc39a12 Efnb3 Zcchc12 Ncdn Dennd6a Cnot8 Gria2 Prdx3 Cst3 Nit2 Epb41l1 Ahctf1 Idh1 Abhd6 Atf6b Ccar2 Ssrp1 Atp6v1f Rnf167 Slc7a4 Atp6v0d1 Suclg1 Enoph1
Sirt5 Pik3ip1 Cfap97 Rbm3 Sgf29 Bnip3l Tiam1 Rbm39 Nomo1 Polr1c Nqo1 Aurkb Fbxo22 Tmem258 C19h1orf198 Akap9 Prdx2 Serpinb9 RT1-A3 Ankrd37 P2rx6 Vps26b Map3k12 Tacc2 Rpl18
Maob Gnb1 Ddx5 Mrps18b Nars1 Fkbp9 Agt Ubqln2 Actr3 Mif4gd Drg1 Cldn5 Abt1 Tmem130 Map2k1 Lsamp Arhgef2 Sf3b1 Uba5 Cfap36 Atp6v1c1 Ctps1 Fbxo11 Igsf1 Ap2a2
Nelfa Serinc1 Prpsap2 Htatsf1 Resp18 RGD1309310 Coro7 Tdg Ca3 Pde2a Dag1 Thrb Get1 Dctn5 App Prpf19 Lcat Dnmt3a Ndufa11 Cldn11

Down-regulated or lower (94):
Akr1c13 Ap2s1 Arc Atp5f1a Atp6v0c Atp6v1b2 Basp1 Cacybp Camk2n1 Ccn2 Ccni Cebpb Cfl1 Chn1 Coq10b Cox6a1 Cox8a Ctbp1 Ctss Cx3cl1 Cycs Ddx6 Dnaja1 Dnajb1 Dusp1
Dynlt3 Eef1a1 Eef1a2 Egr1 Egr2 Eif3f Fos Gap43 Gpi Hba-a2 Hbb-b1 Hmgcs1 Hspa5 Hspd1 Itpr1 Ivns1abp Junb Klf9 Lmo4 Mafg Mbp Mt3 Ndufb9 Nefl Nell2
Nr4a3 Ociad1 Olfm1 Per1 Pithd1 Pmepa1 Ppia Rabac1 Rbfox1 Rsrp1 Rpl27al3 C3h11orf96 Rpl15l1 RGD1565159 Meg3 Rgs2 Rpl10 Rpl21 Rpl6 Rpl9 Rplp1 Rps10 Rps18 Rps4x Rps8
Rpsa Scand1 Selenow Septin8 Sgk1 Slc25a25 Slc3a1 Smap2 Snurf Sparcl1 Spock2 Tf Tpi1 Tpt1 Tuba1b Tubb2a Ubb Vdac3 Ywhaz

Study: GSE31081
